Perindopril (erbumine)_HepG2/C3A
Homo sapiens, Harmonizome dataset Tahoe Therapeutics Tahoe 100M Perturbation Atlas

Perindopril (erbumine) perturbation in HepG2/C3A cell line (Tahoe Therapeutics)

Set type: drug perturbation
Association: gene-drug perturbation associations by differential expression of gene following drug perturbation
Measurement: gene expression by RNA-seq

Increased expression (100):
SERPINE1, SERPINA1, C3, IGF2, LRMDA, DSPP, SERPINA3, ITPR2, MDM2, HSP90AA1, HSP90AB1, PCBP2, RPS6, CFB, TF, EEF2, ROBO1, PTPRM, PABPC1, ID2, VEGFA, FTL, LDHA, MAP4K4, MTUS1,
EIF4B, HNRNPA1, OPTN, TMEM51, PUM2, LCOR, KTN1, ITIH2, ANKRD12, P4HA1, NFIA, FGG, GSE1, IFNGR1, MATN3, UBR5, LUC7L3, PPIG, PTK2, ABCA5, GOLGA4, RBM39, TNFAIP3, ILF3, CLU,
APOE, BCLAF1, PPP1R9A, SET, PRPF40A, CAMK2N1, FN1, ECE1, MBNL3, ZFP36, CCNL1, CHKA, PHYHIPL, CYB5R3, ESYT2, HSPD1, ARL15, ZNF292, MLLT10, RPS4X, BAG6, MEF2A, SEPTIN9, RPL3, LMCD1,
SCAF11, EEF1A1, METTL15, PCM1, ITCH, ABCA1, DHRS3, RALGAPA2, WDFY3, JMJD1C, SMARCA1, KIF1B, CADM1, FXR1, MAN1A1, ARID1B, RNF145, MNAT1, SLC11A2, SKAP2, GRK3, DNAJC5, MYH9, WNK2, EFNA1

Decreased expression (100):
AKAP12 ITGA2 SLC38A2 DCBLD2 EHBP1 ERRFI1 TIMP1 MT2A GMDS ASPH NPAS2 ITGB1 TM4SF1 VCL MAML2 TPT1 STAT1 FRMD5 HSPA5 GRB10 PTTG1IP GBE1 SMURF2 ATXN1 RERE
TMSB10 SNTB1 CCL20 ZMYND8 TRIO AGAP1 SDC4 RPS24 IGFBP1 PITPNC1 BCL2L1 SLC6A14 RAI14 FAM107B EGR1 FNDC3A HMGA1 PRAG1 ABTB3 MCL1 FAM135A SVIL ITGAV FILIP1L ACTG1
GK ZBTB20 TRIM26 LOC112694756 MYO1E NKD1 RASGRF2 STAU1 STK17A FERMT1 EXT1 PEG3 RUNX1 TPM4 ACSL4 NCOA7 NPR2 ARHGAP5 SLC38A1 ITGB5 MAGI2 CSGALNACT2 DIP2B ATP10A RAPGEF5
AGO2 FOXP1 FUS RNF213 RIGI PDLIM5 DNAH17 OSBPL8 IFI6 GNB1 SAMD4A SLC4A7 CP MYL12A ATP1B1 KRT23 ERO1A ERC2 ELL2 PDGFB RPS6KA3 DENND4A ABTB2 SQSTM1 MX2
